Organism: Mus musculus
Source: Enrichr library RNAseq Automatic GEO Signatures Mouse
Set type: genes differentially expressed between conditions of a GEO RNA-seq study

Up-regulated or higher (250):
Wdr76, Tomm6, Copb1, Arrdc2, 1700067K01Rik, Myom2, U2surp, H2ac18, Uchl1, Atic, Fbxl6, Gabra3, Ctbs, Gpatch1, Slc7a14, Snx9, Chchd10, Fez2, Fbxl22, Top2a, Sbf2, Ech1, Baz1b, Zfp955a, Kat6b,
Gpatch8, Tuba3a, D7Ertd443e, Supt16, Ythdc1, Gm10052, Selp, Khdc3, Srpk1, Gm13378, Aspscr1, Cd55, Scand1, Actb, Sipa1l1, Kdm5a, Pik3r1, Zfp955b, P4hb, Lmo7, Asap2, Brca1, Taf3, Nol10, Ckap5,
Fnbp1l, Nlrp14, Ppp1r15a, Gm9806, Pttg1, Epb41, Golga4, Xaf1, Shisa8, Cenpe, L3mbtl3, Nfrkb, Ubap2l, Krt76, Wdr48, Thop1, Med15, Rpl37a, Atxn2l, Rrm2b, Secisbp2l, Lsm4, Rpl11, Zc3h3, Ing3,
Rnf168, Hnrnpul1, Zfp664, Pard6b, Rpl10-ps3, Fbxw14, Rab3gap1, Cep192, Skic3, Bin2, Pik3c2a, Nup160, Gm13237, Gm15452, Efcab3, Prr5, Gm12481, Eif3k, Fbxw24, Tuba3b, Acap2, Gm13835, Polr2b, Eea1, Kat6a,
Haus7, Gm10359, Gm6863, Rpl15-ps3, Daam1, H2aj, Tpr, Brd1, Gm10108, Nlrp9b, Kpna2rt, Fbxw16, Eps8, Unc13c, Fam13c, Atf6, Eif4g1, Gm9762, Ttll5, Brap, Anp32a, Pias4, Rexo1, Ces1d, Golgb1,
Fbxw21, Rfc1, Ccdc124, Smc3, Gm7666, Erich5, Cebpb, Cfap57, Znrd2, Thrap3, Gm5617, Ptgds, Usp15, Fbxw18, Tle5, Eprs1, Pfn1, Shprh, Pdlim7, Snw1, Cdv3, Srrm2, Ip6k2, Elf2, Cnot3,
Fndc3a, Usp50, Atp1a1, Tent5b, Scyl2, Hdlbp, Kdm4a, Trappc10, Zar1, Commd9, Pola1, Yif1b, Cdc42bpb, 2700049A03Rik, Sprtn, Hadha, Ddx42, Syne2, Tpx2, Nufip2, Rnasek, Usp7, Gm15446, Setx, Myo1e,
Spag1, Casp8ap2, Fbxw19, Nt5c2, Timm50, Trpa1, Ehd4, H2-Aa, Helq, Tut7, Ptpn11, Wdr19, Usp37, Prrc2c, Nrn1l, Mid1, Mslnl, Gm12671, Ncbp2as2, Gm4332, Slc39a10, Akr7a5, Kif20b, Cpsf2, Psmb2,
Ktn1, Hmgcr, D6Ertd527e, Nfya, Nucleolin, Dapk3, Tiparp, Rps13-ps2, Cenpf, Chchd2, Ccdc186, Gatd3a, Bod1l, Baz2a, Taf9, Xrn1, Mfn2, Galnt6, Diaph1, Tmem87a, Atox1, Clspn, Mcph1, Cdc25a, Paip1,
Edrf1, Dicer1, Trip11, Nat2, Ly6e, Rpgrip1l, Cobll1, Dcn, Ube2s, Ier5l, Spryd3, Zc3h13, Pin1rt1, Ppme1, Gm6505, Atad2b, Mia2, Cep85l, Ascc3, Brip1, Ppfibp2, Cst3, Pold3, H2-T23, Ppie

Down-regulated or lower (250):
Fastkd5, Klf4, Prr18, Zbtb18, Trim30a, Sdcbp2, mt-Nd3, Adarb2, Maf1, Cd300c, Tbc1d8, Kbtbd3, IL1F9, Adam10, Hypk, Tspyl1, Hs2st1, Mzt1, Ahsa2, Ppp4r2, Gm42669, Mterf3, Bckdhb, Gm42927, Nab1,
Tanc1, Aspg, Lonp2, Cstf2t, Tfam, Ddx5, Lypd6b, Pla1a, Ldhc, Gm15128, Il1r1, Kdm2b, Pramel55, Pramel38, Usp31, Cmah, Nus1, Tsc22d2, Akr1c21, Mt1, Otulin, Mgat4a, Rpp30, Tuft1, Gm7104,
Dock10, Pramel56, Vmn2r-ps54, Col6a5, Arid1a, Psg20, Slc30a6, Arl1, Vav3, Pcbp1, Gm9531, Ube2e1, Bnc1, Cdo1, Hpse, Tbpl2, Dcdc2c, Crk, Gm28437, Sub1, Lrmda, Ccdc117, Klhl21, Tomm20, Shroom4,
Acte1, Armc1, Nudt21, Tmem245, Clp1, Bfar, Vapa, Cyp2c53-ps, Gm7181, Cldn34d, Rbmx2, Pkib, Rimkla, Tab3, Cd59b, Marchf6, Cd69, Cd209c, Akap19, Tcstv1a, Zfp979, Sdc2, Lsm1, Sp1, Cdk17,
Nr6a1, Hsph1, Akirin1, 1700066M21Rik, Ston1, Ublcp1, Skic8, Gtpbp8, Pbdc1, Cdk5rap1, Styx-ps, Smad3, Naa30, Gm7489, Wee1, Slc39a9, Pogz, Slain1, Cul3, mt-Atp6, Slc12a2, Vgll1, Gm7995, Tefm, Clec12a,
Ppp3cb, Gbp7, Slc45a3, Cfap95, Pdcd10, Lonrf3, Frg1, AU015836, Aida, Tesl2, Ptges3, Dpys, Pramel33, Mgat4c, Zbtb34, Hapstr1, Gm12633, Vrtn, Zfp532, Tmem132b, Cd84, Jarid2, Zfp639, Arl14epl, Ccser1,
Cct4, Smarca2, Uchl4, Gatad1, Cmtr2, Rassf3, Cebpzos, Per3, Shmt1, Taf4b, GM10040, Phax, Trim38, Ntaq1, Fndc3b, Sgip1, Yy1, Eef1akmt1, Ptpro, Bmpr1a, Fam120a, Dtwd1, Slco1a4, Ctnnb1, Stk3,
Klhl15, Fbxw11, Ccdc6, AC132444.1, Smim15, Peg3, C1d, Ppp2r5a, Neb, Znhit3, Gm14231, Pcbp2, Deup1, Gin1, Kyat3, Zfp473, Lias, Gm17132, Aasdhppt, Lratd1, Gm29759, Uhrf2, Gli3, 9930111J21Rik2, Cyp39a1,
Htra1, Osgep, Tspan3, Tgif1, Kbtbd7, Pbk, Fam117a, Senp3, Tgfbr1, Wdr31, Cab39, Csnk1g3, Asph, Hnmt, C1galt1c1, Noct, AC125149.3, Cenpk, Fbxo11, Gm42785, Hnrnpul2, Cpsf7, Rps7-ps3, Slc38a6, Zfp707,
Fstl1, Slc7a2, Abi2, BC005537, Ube2v2, Polr2h, Gng4, Nfkbiz, Gstt2, Trmt10c, Shc2, Tmem72, Cfap300, Sugt1, Mgl2, Tob1, Nudcd3, Cdc5l, Naa20, Bglap3, Ankrd17, Mtmr4, Kdm1b, Ermp1, Speer4f2

Gene set: Mitofusin Follicle Reserve Gv GSE128780 1
Study: GSE128780
